Duloxetine
Homo sapiens, Enrichr library LINCS L1000 Chem Pert Consensus Sigs

Set type: genes differentially expressed after treatment with a drug or compound
Resource: https://maayanlab.cloud/sigcom-lincs/#/Download

Up-regulated or higher (247):
ABCC5, ABLIM1, ACP5, ACSL3, ADAM28, ADAMTS1, AFTPH, AKAP12, ALAD, ALCAM, ALDH1A1, ALDH1A3, ALDH2, ALDH3A1, AMD1, AMDHD2, ANKRD10, ANXA1, ANXA5, ARHGEF3, ASXL2, ATP1B3, ATP6V0C, ATP6V1B2, ATP6V1C1,
B3GNT2, BAALC, BAG3, BCL6, BHLHE41, C1S, CARMIL1, CCDC47, CDC42EP4, CDH2, CDK19, CDKN1A, CEBPB, CES1, CHP1, CHPT1, CHST11, CLDN10, CNN1, COQ10B, CORO1C, CPT1A, CRIP1, CTNNAL1, CTSB,
CXCL6, CYCS, CYP1B1, CYP4B1, DPYSL2, DRAM1, DUSP3, DUSP4, DUSP5, EDNRB, EGR1, EIF5, EIF5A, ELK3, ELOVL2, ELOVL6, EMP1, ETV5, F3, FAM3C, FDFT1, FKBP5, FLT3, FOSL2, FZD7,
GAB2, GALNT7, GAP43, GATA6, GATM, GLUL, GM2A, GNAI1, GOLPH3, GPER1, GPM6B, GPR137B, GPRC5A, HACD1, HAT1, HEXB, HMGA2, HMGCS1, HMOX1, HNRNPAB, HOMER1, HOPX, HP, HSPA1A, HTATIP2,
ID4, IDE, IFI16, IFI27, IL13RA2, IL33R, IL6ST, ING1, INPP5F, INSIG1, IRS2, ISG20, ITGA6, KCNN4, KIF14, KIF5C, KLF2, KLK10, KLK11, KYNU, LAMP1, LMO2, LMO3, LMO4, LPIN1,
LRP4, LRRFIP1, LUM, MAFB, MAFF, MAP4K4, MAPK13, MAPKAPK5, MCOLN1, MCUR1, MFHAS1, MFSD1, MICALL1, MMP12, MREG, MSLN, MSMO1, MUC5AC, MUC5B, MYB, MYH11, MYLK, NAGK, NCOA1, NEU1,
NFIB, NFYB, NME4, NMI, NPTXR, NR4A1, NSDHL, PALLD, PCDH9, PDE8B, PDZK1IP1, PDZRN3, PEX11A, PFKFB3, PHLDA1, PI3, PIR, PLPP3, POR, PRKD3, PRNP, PRRX1, PSCA, PSMD14, PTPRZ1,
PURA, RAB20, RAB5IF, RAD23B, RARRES1, RBMS1, RGS4, RHOB, S100A7, SATB2, SCAMP1, SCD, SEC14L1, SEL1L3, SEMA4C, SERINC5, SERPINA3, SERPINB3, SERPINB4, SERPINE1, SERPING1, SGK1, SIAH2, SLC15A2, SLC26A2,
SLC30A1, SLC6A14, SLC6A6, SLC7A1, SLIT2, SMS, SNX11, SORBS1, SORD, SPATA2L, SPINK2, SPRR2B, SPRR3, SPTBN1, SQSTM1, SRC, SRSF1, ST6GAL1, STAT1, STC1, STEAP1, SULF1, SUSD6, TCF12, TFPI,
TFRC, TGM2, TMEM100, TMEM106B, TMEM131, TMOD1, TMPRSS11D, TMT1A, TNFAIP3, TNS1, TRAF5, TRPV2, TSPAN13, TSPAN5, TXNDC9, TXNRD1, UBE2H, WASHC4, WIPI1, XBP1, ZFAND5, ZFP36L2

Down-regulated or lower (243):
NMU, LSM5, SLC3A1, APOBEC3G, ZNF395, TOX3, VEGFA, LITAF, NELL2, NEFH, LAPTM4B, ITM2A, HLA-DQA1, SLC25A6, AXL, ASNS, MMP9, HOXB5, COL4A5, COL3A1, MB, MYL6B, NFATC3, ID3, EIF3H,
MS4A3, UGT2A3, CLC, RAB40B, ALOX5, CLEC5A, SLC17A6, MPC2, MATN2, PPP1R1A, COL4A3, SUPV3L1, CLCA1, CDA, KLHL41, BRD3OS, FABP4, ARNT2, CHST15, LPAR6, DCX, ABCC3, TTN, CHGB, POLR2I,
AUTS2, VPS72, GTF2H3, SCG5, PRG2, PON3, APOD, MYL1, TMEM45A, PKM, PLA2G4A, BSG, MMP8, ELOVL4, LOXL2, PDGFC, COCH, CKB, IFITM3, CXADR, TGFB1, DCLK1, GIMAP6, SCGB1D2, P3H2,
IGLL1, DLK1, CCNI, FST, IL7R, RCBTB2, APOB, PLAGL1, NVL, GIMAP4, STAP1, TIMM22, ADIRF, TNNC2, CD1E, PRKCSH, LDOC1, EFHD1, IFITM2, GAMT, IPO13, LGALS3BP, CES2, AOC1, BPI,
METTL17, HOXB6, BPHL, EEF1A2, PEG3, NPIPB3, GSTM3, NXN, TSPAN12, PFKL, DEFA4, CD96, ITGAM, TMSB15A, AQP3, CTSG, MGAM, EAPP, CILP, GSDMB, CHN2, PPP1R9A, CNPY3, ENPP2, CSF2RB,
CYTL1, RTN2, RPS4Y1, FAM13A, CEACAM8, TNNT1, AZU1, PIEZO2, XCL1, PPP1R14B, VAMP3, SRPX, ELANE, KRT18, DEGS1, ANK3, REEP1, SCGB2A1, JCHAIN, PADI2, ADIPOQ, MAP3K7CL, AURKB, MAF, PRAME,
ACTN2, AKR1B1, ZFP36L1, AMIGO2, TES, HOXD1, ARL2, GALC, CKM, CITED2, NRP1, MYBPC1, DPT, HOXC10, PBLD, PHKA2, SST, PRR11, FHOD3, CCDC86, PEG10, ZNF160, TENT4A, SYNGR2, ARHGAP29,
ZBTB20, GAS2, CIRBP, RBM3, APBA2, HABP2, TXNIP, NPTX2, ALOX5AP, BAD, PGAM1, PTP4A3, VNN1, MYBL1, SNX10, CEACAM1, CASD1, HEBP1, POLR2G, ODC1, CYFIP2, ZNF44, HOXB7, CDC20, EXT1,
PRTN3, BCAT2, ANXA4, GPR65, CST7, CCL20, INA, MEST, ALOX15B, SCG2, TIMP1, UGT2B17, RADX, NDRG1, MAOA, HTRA1, PPARG, DYSF, SELENOW, KCNS3, FXYD2, JUP, NNAT, VPS51, KCTD12,
CCNB1IP1, RGCC, CEP70, RIPK4, GSTT1, HMG20B, SERPINI1, PIK3CA, PLAAT3, CPE, MRPS2, KRT8, ZNF83, SGCE, SLC6A8, GNMT, RCAN2, EIF1AY
